Organism: Homo sapiens
Source: Enrichr library LINCS L1000 Chem Pert
Set type: genes differentially expressed after treatment with a drug or compound
Resource: https://clue.io/

Up-regulated or higher (81):
JPT2, ARL4A, BZW1, GRIN1, HSPA1L, EHD2, TCF3, CDH6, IFT122, PSMD10, NCKAP1, IFNGR1, ACBD3, BMP2K, ALDH3A2, CYP2A7P1, ENC1, CTNNA1, RAB11B, KIAA0894, ISG20, CSHL1, BMAL1, FZR1, MLLT11,
ANAPC5, CBLL1, NR0B2, P2RY14, DNAJC24, KIR2DL2, CALU, DYRK1B, AP2S1, ITCH, PPP1R3A, ADCY2, NR0B1, PRPF18, H2AC11, KLHL20, STXBP1, APRT, ID4, TACC2, RBCK1, NR1H2, ELAVL2, LINC00652, P2RY2,
ATP6V1E1, KCNJ9, DTNB, GUCY1B2, C6orf62, BTF3P11, ADCK2, BNIP3L, APOE, TSR3, AGTR2, HAUS6, UBE2C, WASHC3, KLK10, KRT33A, NUP98, NTS, CORIN, GM2A, ITGB4, ABCF2, KDM6A, CSF2RA, KRT31,
MEAK7, AGTR1, IDH3A, FXYD5, DKC1, NOTCH1

Down-regulated or lower (76):
ATN1, ABCB6, CARMIL1, CAPN10, KNG1, GPRASP3, IDS, SYNGR3, ATXN7L1, CDC14B, CUX1, PPID, SNTB2, CHMP1B, ABCD3, APPBP2, CD47, NEU2, SMYD3, CACNA1A, NPRL2, FASTKD5, PGRMC1, CGREF1, HFE,
ATP2A3, CAPRIN1, APMAP, HNRNPH2, GTF2H3, TFDP1, IGF2R, SUB1, CST8, RAC2, KIFBP, ADCY9, GCAT, GAPDH, BIRC3, TMEM230, ALG8, HSPH1, TAPBPL, BTN3A3, ANXA2P2, PLK1, FGFR3, AKT1, ESRRA,
IFI44L, CDKN2D, LARP1, CDC42SE1, HLA-DRA, EIF2B3, MELK, PTPN13, TARBP1, DNAH3, INF2, BRIX1, EPHA3, EBP, ACSBG1, ANXA2P1, PLS1, BLK, SEC61A2, BNC1, CDC42, PHGDH, ENPP1, KDM4B, ARID4B,
CDKN1C

Set: CPC005 A375 6H-BRD-K31342827-10.0
